# CRCGN014_HEPG2_3H:L19

Organism: Homo sapiens
Source: Harmonizome dataset Carcinogenome Chemical Perturbation Carcinogenicity Signatures
Set type: small molecule perturbation
Association: gene-small molecule perturbation associations by differential expression of gene following small molecule perturbation
Measurement: gene expression by L1000 assay

tetrakis(hydroxymethyl)phos-phonium chloride 40.2 um perturbation at 3 h in HEPG2 (Carcinogenome)

Increased expression (50):
DDIT4, MYLK, TBC1D10C, HYOU1, ANO1, EVL, RRS1, GSTZ1, MAMLD1, CIAO3, MTHFD2, SLC35B1, INTS3, NUDT9, HDGFL3, PCK2, DYNLT3, PHKA1, CYCS, STIMATE, MOK, PNKP, UBQLN2, CXCL2, KDM5A,
LANCL2, KLHL9, HERC6, MYC, MANF, TRIM22, PEX11A, KRCC1, MLLT11, GC, AARS1, MEST, ARID4B, NCK1, TGFBR2, HOXA10, CDK2AP2, SEC63, SLC2A6, CDKN1B, FADD, LOC128125814, BET1, NSDHL, GFOD1

Decreased expression (25):
IARS2, CCNB2, NGRN, PKIG, GNAS, PRPF4, DSG2, PCNA, HSD17B11, ADI1, TLCD3A, ST6GALNAC2, FABP5, HSPA1A, ITFG1, PPP2R5E, CCNB1, SNX11, SLC35F2, PSRC1, ACLY, MAP6D1, INO80D, TLE1, ATG10
